# 24hr N-nitrosomorpholine (part 1 of 2)

Organism: Rattus norvegicus
Source: Enrichr library TG GATES 2020
Set type: genes differentially expressed in rat or human cells and tissues after a compound
Resource: https://toxico.nibiohn.go.jp/english/

Genes (5103):
Elovl1, Kdm5a, Phtf1, Zbtb24, Ptcd1, PSME2B, Notch2, Glrx, Phf5a, Zdhhc9, Gls2, Gls, Arf6, Rpl18a, Cpsf6, Chic1, Mkrn1, Cgref1, Ube2t, Det1, Syne2, Zfp622, Cul2, Dtnbp1, Cadm1, Atp13a2,
Zbtb34, Lrrc20, Tut1, Xab2, Lrp2, Dpp4, Ezh2, Slc25a23, Utp4, Fam117b, Pex5, Lpin1, Dact2, Esf1, LOC102552284, Nceh1, Atf6, Ncaph, Myo7b, Psmc5, Hspb8, Sel1l, Pcmtd1, Slc35e3, Lrrc41,
Qrich1, Acsl1, Dpyd, Prep, Cnnm4, Ubr3, Mro, Pias3, Plekhb1, LOC102557498, GM20498, Ldb2, Cstpp1, Mbtd1, Tom1l2, Rbmxl1, Zcchc9, Farsa, Znrf2, Psmb8, Irs3, Kdm2a, Jpt1, Adhfe1, Ect2,
Slc39a10, Gprc5c, Atp11c, Plekhf2, Brd4, Arf2, Chi3l1, Ano10, Ide, Zbtb45, Sema6a, Esrra, Leng1, Smoc1, Utp23, Sf3a1, Atl3, Iws1, Rsad2, Hopx, Cep170b, Gtf2i, Sucla2, Metrnl, Ccdc68,
Ddias, Kynu, Miox, Dusp10, Gipc1, Cenpi, Adam11, Rnps1, Cyp2u1, Tspan12, Mettl3, Dixdc1, Spin4, Arrdc3, Angel2, Cyp2c13, Ncapd3, Vamp3, Gclc, Parpbp, Tmed7, Srxn1, Tmem216, Il6, Cacnb2,
Aqp1, Zbtb42, Scmh1, Lrp6, Skic3, Tor1a, Tmem238, Zfhx4, Cyp4a8, Htatip2, Snrpb2, Lgalsl, Rb1, Slc25a24, Mettl13, Olr1, Smim26, Rbm26, Orc5, Rig1, Skida1, Psmb10, Cenatac, Bzw1, Ipo4,
Fbxl12, Arl6, Fbxo6, Macrod1, Abcb11, Cxcl10, Kmo, Wwp2, GM15772, Gpatch4, Cox7a2l, Nup54, Actr1a, Gnai2, Hnf1a, Rnf217, Alg1, Ribc1, Kif23, Rpp38, Ogfrl1, Rin3, Ttc8, Tle4, Snrpa1,
Ndufa7, Nfx1, C18h18orf32, Bmp5, Nop16, Poteml2, Mcf2l, Raf1, Arih1, Lrrc28, Itih1, Mospd3, Hirip3, LOC100910286, Ptrh1, Bag5, Ttc7b, Krit1, Pkn1, Nr1h4, Dab1, Pdcd6, Snapc5, Plxna2, Ugt2b1,
Timm8b, Slc23a2, Sardh, Elp6, Zfp143, Pfkp, L2hgdh, Tln2, Klc1, Crcp, Proser2, Cntrl, Cep19, Vcpip1, Arhgap26, Cpq, Tmem144, Ano6, Aco1, Rnf152, Lhfpl2, Slc22a30, Psmf1, Eps8l2, Ilf3,
Med19, Zcchc7, Kansl1, Cacna1d, Saal1, Krt87, Ago2, Slc10a1, Errfi1, LOC102546572, Mical2, Sf3a2, Man1a2, Cdk7, Twf1, Ndufs1, Rad23a, Nucb2, Atg10, LOC100911534, Nip7, Ccdc50, Tmem163, Arhgap21, Nfe2l2,
S100a6, Ascl2, Wdtc1, Ap3m1, Smad5, Lrif1, Trak1, Prtg, Ppp2cb, Hycc2, Grb14, Kctd10, Cnih4, Cask, Gpatch11, Slc16a7, Tmed5, Uspl1, Tmem248, Cic, Rin2, Hsd17b11, Plekhg2, Cebpd, Col14a1,
Btbd2, Pkp4, Hsd17b4, Hsbp1, Sipa1l2, Tmem143, S100a10, Hnrnpa3, Nbas, Gin1, Ext2, Mad2l1bp, Rnf26, Lysmd3, Selenoi, Txndc16, Stim1, Ier2, Atp6v1g1, Hscb, Ubl4a, Eif3b, Polr1c, Umps, Mta3,
Gfra3, Psmd6, Hamp, Cdca3, Rsrc1, Tgfbi, Slc15a4, Cfdp1, Foxo3, Praf2, Trappc5, Ddx59, Wnt9a, Cdv3, Ube2b, Nqo2, Ahctf1, Plin2, Slfn2, Ppp6c, Asah2, LOC100910558, Baat, Vcl, Sh3bp5l,
Rnf170, C8h11orf71, Gng5, Zng1a, Slain2, Chmp7, Stk11ip, Chmp1b, Osbpl7, Heatr6, Trim39, Eola1, Setd7, Fbxo11, Itpa, Arl2bp, Trib1, Cfap20, Cln5, ZNF182, Rbm47, Gldc, Trim28, Plscr3, Msn,
Nol8, Cyp2f4, Ltk, Corin, Slc1a5, Angptl3, Strbp, Pik3c2g, Ece1, Mccc2, Foxm1, Psmd7, Pdap1, Kmt2c, Cc2d1a, Pcbp1, LOC102548944, Usp25, Per1, Dedd, Hus1, Trappc4, Med9, Hck, G0s2,
Polr3d, Gnl2, Atpsckmt, Snrpb, Degs1, Sting1, Tns3, Abhd15, Aldh4a1, Nhej1, Fbxl14, Stk4, Anks1a, Nat9, Prps1, Dcaf6, Rpl28, Pgam5, Rab24, Mea1, Zfp330, Cdkn1a, MOBQ4, Pwp2, Rab35,
Fmnl2, Fev, Socs3, Polr1d, Traf2, Sqle, Tmem177, Scd, Vrk1, LOC100911033, Fbxo27, Rhobtb1, Pals1, Pros1, Fndc3a, Gnpat, Ezr, Bloc1s4, Gphn, Slc15a3, Rdh14, Fmo2, Spast, Grb7, MFAP1B,
Col1a1, Thoc6, Mki67, Pcnp, Prim2, Nsmce3, Rcor3, Ebna1bp2, Rassf10, Apobec1, Apool, Adck1, Grem2, Sesn2, Ubr1, Map1lc3a, Pex14, Gfus, Ufd1, Rela, Snrnp27, Zdhhc14, Ctnna3, Cinp, Nubpl,
Apmap, Akr1b15, Mfsd4b3, Nhsl3, Prcd, Fig4, Negr1, Zfp62, Zfp758, Gale, C5h1orf210, Sapcd2, Prkcz, Aamdc, Zfp830, Rarres1, Csrp1, Ngrn, Chchd5, Ppil4, A1cf, Fcnb, Phtf2, Ccnyl1, Nsmce2,
Rtp4, Bop1, Pikfyve, Cyp4f17, Ugp2, Smc1a, Ccdc71, Swi5, Bola2, Tnip2, Agap1, Acadsb, Isoc1, Slc61a1, Maco1, Pmm1, Csgalnact2, Armcx3, IGF1SL2, Sema3d, Gfpt2, Adamts9, Tk1, Dedd2, Tspan8,
Fxyd1, Pstpip1, Usp8, Ercc1, Jrk, Akap5, Lama3, Zfp532, Vps53, Abce1, Trim37, Dab2ip, Nr1i3, Timm21, Tent5c, Tmem82, Lpgat1, Ehmt1, Bbc3, Tbx3, Aldh1l1, Dhx38, Polr2d, Ntmt1, Abcd1,
Aurkb, Dock3, Smim12, Wdr75, Arl16, Psma4, Amigo3, Git1, Sumf1, Jun, Sh3bgrl, Snx16, Ca2, Pcnt, Rpl26l1, Irx1, Adk, Zfp61, Asap2, Pm20d1, Tmem237, Bmp8a, Ahnak, Pabpc4, Spred3,
Ier5, Gpat2, Mb21d2, Ctdsp2, Snd1, Cebpz, Phax, Itgax, Calml4, Hsd17b12, Pafah1b1, Naxd, Ireb2, Fhl2, Cdc27, Cyp2a2, Borcs8, Thrb, Pdzrn3, Il1rap, Poglut1, Adnp, Tamm41, Tagln, Arpc5,
Cemip, Khdrbs1, Hook2, Ate1, Nxt2, Tjap1, Pop5, Ltn1, Ip6k2, Ehbp1, Gpkow, Herc2, Actr6, Tspan9, Pfkfb1, Mipep, Ap1ar, C1h11orf58, Ost4, Pdgfc, Tubg1, Dlgap1, Mboat1, Rpp40, Cryz,
Zmat3, Trim14, Slc9a6, Eci1, Spry2, Pex11a, Zfyve26, Emc9, Rdh11, Osgin2, Pklr, Batf, Rassf3, Dusp7, Rac2, Ermp1, Anapc2, Acer2, Ccdc12, Polh, Malsu1, Whr1, Nxt1, Cdyl2, Dao, Aoc1,
Snrpf, Abcb6, Zmat1, Scaf8, F8a1, Ppp2r5e, Dnajb9, Thg1l, Tmem184b, Dusp6, Tsen15, Tnrc6a, Atg16l1, Tmem150a, Lsm2, Cpox, Eva1c, Bcl10, C8h15orf61, Agpat4, Slc46a3, Slc35b2, Pdpk1, Cdipt, Tsr3,
Eml4, Dorip1, Nr2c2ap, Casp6, Uba2, Amigo2, Dhcr7, Kctd20, Nat8, Aven, Arln, Slc35b4, Ssb, Utp25, Aimp2, Pcnx4, Cfap184, Ddx52, Slc17a4, Zmynd8, Epha2, Kif11, Fam167b, Sdc1, Arb2a,
Pip4p2, Psmd13, Pusl1, Txndc11, Terf2, Rps24, Osbpl11, C1h11orf24, Clic4, Ascc3, Slc16a13, C2cd2l, Yju2b, Pgap2, Eif3g, Slc25a32, Sft2d1, Bloc1s6, Phyhd1, Nr0b2, Fcgr1a, Acat2, Tvp23b, Klc4, Aadat,
Prkag2, Mast2, Wsb1, Fam3c, Ptprm, Acyp2, Tmem219, Med7, Zfp322a, Limk2, Mrpl45, Fam174c, Ube2a, Prelid2, U2af1l4, Fbxl20, Thbd, Hpgd, Snapc4, Man2b1, Slc22a23, Ddx39b, Coa4, Nkiras2, Gpatch1,
Plek, Ptgfr, Ssbp2, Sdc4, Kdm6b, Cdc42ep1, Grb2, Akap8, Nucb1, Tyw1, Macir, Arhgap6, Leprotl1, Higd2a, Sult1e1, Bccip, Gpnmb, Ppp3r1, Znrf1, Slx4ip, Zcchc24, Zfp84, Osbpl1a, Rpl11, Rpl27,
Gucy1a1, C10h17orf58, Trmt6, Stx2, Spata7, Tp53inp1, Nus1, Psmb4, Ikbip, Ppm1l, Rnf215, Ddb2, Lgr4, Cbll1, Nup42, Fam174a, GM13377, Kif21a, Slc41a2, Notch1, Zfp608, Aph1bl2, St7l, Slc39a11, Arfrp1,
Zfas1, Opn3, Tomm5, Creb3, Zfp874b, Psmd5, Qprt, Unc119b, Ccdc34, Ptprc, Mgam, Copg2, Rmi1, Cmbl, Gstcd, Noc2l, LOC102552369, Donson, Inka2, Trnau1ap, Ppara, Pank1, Dicer1, Mrpl33, Serpina6,
Sprtn, Map2k6, Atp5if1, Yeats2, Eif3k, Lrat, Dnajc30, Vcf1, Rptor, Dusp1, Bcl7c, Tsen54, Epc2, Med21, Dbndd2, Kat6b, Dscc1, Sbno2, Zfpm1, Foxh1, Rasl11b, Dusp5, Afmid, Icmt, Uckl1,
Srsf1, Irak2, Klf15, Greb1l, Micu3, Sart1, Maob, Mrpl55, Loxl2, Kpna3, Gstp3, Krcc1, Ccnl2, Rbm8a, Ttc13, Acp1, Ltbp4, Hsdl2, Shank2, Arel1, Nlk, Chd3, Hspa14, Acsl5, Pkp3,
Acot13, Rab38, Ilkap, Mllt11, Scand1, Cxcl11, Clcc1, Cd74, Timp1, Tcf7l1, Fabp7, Impact, Sfmbt1, Mrpl34, Fah, Rpf2, Babam2, Ncbp1, Slc22a4, Abcc4, Pak1ip1, Ptprd, Tex10, Msra, Tmbim7,
H4cl1, Myl12a, Rars1, N4bp1, Kidins220, Ttc1, Tefm, Mthfs, Glb1, Crip2, Nup35, Cldn4, Ncoa1, Fabp2, Nr1d1, Pelo, Dnaja2, Atxn10, Lyrm1, Gtf3c5, Igsf6, Zzz3, Hyal3, Cdc42ep2, Aldh2,
Hao1, Arvcf, Zfyve9, Camk2d, Mob3a, Ptpn1, Sdcbp, Mtap, Dars2, Cadps2, LOC102554403, Wapl, Eif3d, Crnkl1, Rbpms, AY036118, Prc1, Fbxo5, Cmya5, Ankrd28, Crem, Ptgis, Rpl34, Polr2e, Mprip,
Akap17a, Mvp, Atrn, Cep120, Cisd3, Rab2a, Tob2, Pot1, Slc13a4, Sh3d19, Krt19, Mdm2, Lrrc51, C13h1orf21, Spink1, C5h1orf174, Ntpcr, C2h5orf22, Nsa2, Alox15, Lima1, Serpinb9, Clpb, Magohb, RGD1559600,
Sav1, Mrps14, Fdx2, Jpt2, Zfp202, Tmem250, Ctrc, Fam13a, Wnk1, Zc3h8, Mfsd12, Hebp1, Arhgap24, Myo10, Dipk2a, Ripply1, Rbck1, Tubb6, Pcca, Tjp1, Izumo4, Nusap1, Irf9, Tzmp1, Spp1,
Dhrs7b, Rad17, P2rx7, Prorsd1, C10h17orf100, Fbxl3, Cldn10, Mafb, Rap1gds1, Pcsk7, Rbm28, Fndc3b, Dctn5, Higd1a, Vps41, Wdr3, Nme4, Sesn1, Wwc1, Txlna, Cnksr3, Yrdc, Kctd13, Tyrobp, Dipk1c,
Nsf, Scyl3, Pnisr, Cdc14a, Esm1, Arhgef12, Cd24, Abca8, Pbx1, Parg, Pi4ka, Dennd4c, Prkaa1, Cdh2, Exoc2, Qrsl1, Cyp4f4, Aar2, Ptpmt1, Hspa2, Emp3, Atp2a2, Ltv1, Pabir1, Tlr8,
Sdr39u1, Sfxn5, Psma1, Csnk1g2, Bcat1, Sccpdh, Tnfrsf12a, Kif3a, Gpsm3, Vdac2, Lrp10, Rhbdd1, Rgs4, C1h16orf54, Fcf1, Zeb2, Sack1d, Ppat, Cyp27a1, Med23, Rae1, Stub1, Rcbtb2, Nox4, Dnaaf9,
Capg, Rbm18, F2r, Pdlim2, Ets2, Tkfc, Sptbn2, Uhrf1, Eif2b1, Ttbk2, Trip10, Lig4, Csnk1g3, Atp11a, Pkig, Rab10, Tmem106b, Ankrd50, Pzp2, Wasf1, Cstf1, Rnh1, Ldaf1, Dcaf17, Txnl4b,
Pla2g12a, Plxna1, Qtman, Tbl3, Rpia, Herc1, Aldoa, Fgf1, Cdk13, Oplah, Slc35e1, Dynll2, Cdk19, Socs2, Dpf2, Bcl2l1, Ngdn, Lmtk2, Plpp5, Tbl1xr1, LOC100911553, Slc25a10, Dcaf4, Ctdspl2, Hnrnpu,
Chd2, Znrd2, Casp3, Cry2, Acly, Dnmt3a, Rasip1, Ube3c, Enpp1, Rpl18, Gclm, Abtb3, Ppl, Neo1, Atp6v1d, Gps1, Zfp612, Timm22, Cdkl5, Pvr, LILRB4A, Rbx1, Hs3st1, Lysmd4, Gcfc2,
Kng2, Dhrs13, Anapc16, Card19, Knstrn, LOC102551017, Senp6, Nap1l3, Tnfrsf21, Ddx20, Mix23, Herc3, Odf2, Slc60a2a, Daam1, Smarcd1, Trabd, Casp2, Rchy1, Aimp1, Irag1, Trmt61a, Bud31, Hacl1, Gnpda1,
Tacc2, Apol9a, Psat1, Slc20a1, Ttc28, Idi1, Srd5a3, Pard3, Ttyh3, Stil, Ppp2r3a, Tppp, Tpm3, Rev1, Ccr1, Pik3cb, Flna, Deptor, Dhtkd1, Pnrc2, Masp2, Itgb7, Mapk9, Ccng1, Svil,
Mocos, Cyp27b1, Gga3, Nup98, Pde4b, Elovl6, Fen1, Mink1, Urad, Pfdn2, Tent2, Bacc1, Aplp2, Rps8, Cnnm2, Ankib1, Farp1, Med28, Mbnl2, Slc43a1, Anxa6, Arap1, Myo7a, Arhgdib, Orc4,
Tbcd, Nr1d2, Hdac6, Plekha6, Ccl3, Me2, Tspyl2, Armc6, Arhgap1, Crlf3, Spc25, Lama5, Polr1f, Adss1, Tmem127, Cxcl16, Tma16, Olfm1, Hsd17b2, Pprc1, Terf2ip, DENN2B, Bud13, Arl15, Tom1,
Rpl23a, Efemp2, Arap2, Ap2a2, Eipr1, Mcm7, Fam107b, Rtn4rl1, Dgcr8, Inpp5b, Mt2, Rhof, C12h12orf43, Ammecr1l, Pglyrp1, Brd9, Slc13a3, Tmx1, Ddx47, Got2, Cfh, Tmem41a, Mtmr14, Pom121, ZNF346,
Rpp25l, Ier5l, Abhd14a, Adamts7, Ccdc137, LOC102550606, Olr59, Mgll, Pttg1ip, Cobl, Purb, Pald1, Ankrd27, Paf1, Drap1, Hexim1, Gab1, Glrx2, Ppid, Ncoa4, Slc37a1, Chd1l, Ccdc85c, Cyfip2, Cped1,
Nln, Appbp2, Lurap1l, Ankh, Ywhah, Ythdf3, Tcea3, Zkscan5, Akr7a3, Asns, Klhl42, Xrcc1, Zfat, Pik3c3, Ncor1, Jade1, C8h3orf62, Tgfb1, Zfp423, Tns2, Lhfpl1, Eml2, Tbc1d31, Dennd2d, Dera,
Cfhr4, C13h1orf74, Gskip, Epm2aip1, C5h1orf122, Ncoa5, Rhot1, Mau2, Depdc1, Sfpq, Hhex, Acvr1c, Trim27, Cd44, Arid4b, Arhgap11a, U2af1, Exoc3l2, Mrpl53, Polr1h, Nme7, Prkra, Mmp14, Champ1, Sirt3,
Smpdl3b, Mrpl38, Calhm2, St13, Plxnb1, Stx18, Ulk2, Foxa2, Mat2a, Sos2, Igfbp3, Ube2e1, Dennd2c, Sult2b1, Smarca2, Zbtb10, SMS-PS, Spg7, Dip2c, Cables1, Itgb1bp1, Atp11b, Thnsl2, Zfp395, Nid2-ps16,
Adipor2, Tnfrsf11b, Edf1, Cyp26b1, Sugt1, Phf8, Timmdc1, Eno3, Stx8, Hoga1, Polr2m, Efhd2, Xpo4, Ndn, Gnb5, Phgdh, Slco1b2, Prrc2a, Zbtb8os, Chchd6, LOC100912606, Vav2, Cyth2, Ccdc134, Tap1,
Ercc4, Slc31a2, Slc22a1, Dlc1, Uqcc6, Gaa, Qars1, St6galnac2, Arid2, Rnf25, Hrk, Gripap1, Lyz2, Sh2d4a, Fermt3, Rpl13a, Cgn, Tagap, Ap4b1, Dohh, Arglu1, Prkacb, Taf6, Exosc10, Phf19,
Pitpnc1, Zfp467, Acsm1, Cyp2b3, Pomp, LOC100912143, Ankrd44, Nt5dc1, Camlg, Slc4a4, Unc45a, Tmem204, Nrep, Smc2, Rfwd3, Rnf122, Rnpep, SUPT3, Cndp1, Prkdc, Pcif1, Pik3r4, Klhl26, Tardbp, Caprin1,
Usp42, Eef1e1, Wasf2, Rerg, Bbln, KIS2, Tmem140, Commd1, Bnip2, Ifi30, Smim7, Taf13, Ube2m, Rsu1, Evi2b, LOC102550824, Exosc2, Lamp2, Celf1, Tmed4, Snx9, Gpr15lg, Steap4, Smurf2, Mdk,
Mpv17l2, Ino80b, Trim41, Rangrf, Uqcc4, Ctps1, Ppan, LOC102551360, Jchain, Noct, Adamts12, Bche, Chka, Hspb6, Timm10b, Rdx, Dennd1a, Upb1, Ola1, Cct6a, Zmynd19, Helz2, Mrpl12, Nr4a1, Rnf44,
Zfp236, Camsap2, Inhbc, Plrg1, Crebzf, Cd99l2, Rngtt, Mapk8, Mdfic, Haus4, Ift54, Myct1, Runx1, GM11808, Psmd3, Lypd8l1, LOC100912041, Fbln5, Commd6, Ass1, Smg8, Fadd, Tsc22d2, Stab2, Zswim7,
Ptrh2, GM4961, Papola, Ahsa1, Pim3, Alg2, Nagk, Zfp609, Wdr83os, Pabpc1l2a, Tmub1, Sertad2, Hdac4, Lyrm2, Arhgap32, Golt1b, Arhgap30, Gulp1, Faf1, Hmces, Rrp9, Aspdh, Mia3, Dcun1d4, Ptafr,
Rnf182, Zfp445, Ext1, Inpp4a, Selenbp1, Clasp1, Mapkap1, Wdr48, Rfx3, Tbcc, Polg, Ephx2, Dpcd, Mtch2, Sh3glb1, Bcas2, Reps2, Ipo7, Ehd3, Ensa, St3gal4, 2810025M15Rikl, Prmt2, Ehd4, Prkci,
Micall1, Cog4, Lrrc40, Gng10, Fkbp4, Zfp592, Pus3, Rnd2, Ddx51, Hnrnph1, Cdt1, Mmadhc, Htra1, Nars1, Gtf3c4, Mphosph6, Snx27, Slc1a2, Ddhd1, Nthl1, Kdr, Shmt2, Med31, Zfand5, Sart3,
Caprin2, Heph, Galnt2, Prr3, Ube2n, Pygl, Reln, Eefsec, Hacd3, Slc6a4, Sumf2, Ubiad1, Acox2, Dph6, Anp32e, Cnppd1, Enpp4, Kras, Ppp1r27, TRIM34B, Cdc25a, Btbd9, Amfr, Ppargc1b, Adprm,
Tyms, Snx24, Gemin6, Ifngr1, Ifi27l2a, Melk, Pea15, Txnrd3, Fgd5, Acbd5, Irf1, Thap7, Frat2, Cd14, Pold2, Vps13d, Hey1, Tlnrd1, Bcar1, Fgl2, Ugt2b7, Homer3, Ccdc28a, Tmem131, Ppp4c,
Chd7, Tlr7, Phkb, Aspm, Stat3, Safb2, Bkgd, Papss2, Eea1, Rraga, Rnase4, Tent4b, Lect2, Gstp1, Slc7a6, Trpv2, Cpap, Sec14l2, Rpl7, Exph5, Clec1b, Vps13b, Chsy1, Tsc22d1, Arl11,
Aopep, Vegfb, Dtnb, Zdhhc13, Otud6b, Pla1a, Rabgef1, Selenon, Smyd4, Pdss2, Jagn1, Acad11, Abcg1, Nme6, Il17ra, Inip, Rapgef4, Usp27x, Pcmt1, Cct4, Rnf146, Ptk2, Pm20d2, N4bp2l2, Ccdc25,
Il6st, Cnpl, Gpr155, Spryd3, Ddc, S100a9, Rplp0, Apob, Prkd3, Sin3a, Gmip, Tmem87b, Snrpe, Nfkbia, Nop56, Sec24d, Gnas, Tsc22d4, Urb2, Acacb, Med4, Cldn25, Prkce, Fn3k, Commd10,
Tapbp, Cyp4v3, Smc6, Mycbp, Rpl4, Usf3, Cox14, Fkrp, Gtf2f1, Spsb3, Chn2, Elof1, Fat1, Rprm, Ctdspl, Mycbp2, Shc1, Pfn1, Klf2, Pde3b, Poglut3, Cyp3a9, Slc17a3, Cutc, Sh3gl3,
Rock2, Reep5, Evi2a, Sorl1, Stt3b, Dlg3, Pcdh18, Ift140, Ythdf2, Fosl1, Dlgap4, Foxn3, Vasp, Lmbr1, Foxj2, LOC102554026, Eif5a, Serpinb1a, Dhrs7, Dgkd, Edc4, Klhl24, Plscr1, Wbp1l, Vwa8,
Nfkb2, Ccnb2, Bcl6b, Ndst1, Etv3, LOC102553917, Syne1, Slc11a2, Polb, Dyrk1a, Adgrv1, Orc2, Plcb4, Zfp593, C19h19orf53, Rassf4, Gpld1, Slc25a4, Ccp110, Dctn2, Rbm43, Heca, Procr, Gulo, Adam8,
AK3L2-PS, Scaper, Adrb2, Ifrd1, Med13l, Zranb3, Ilf2, Rpl7l1, Mrps17, Ddit3, Wwc3, Kif20b, Lancl1, Sepsecs, Hectd4, Mecom, Usp21, Etf1, Rnf39, Arhgap39, Armh3, Gfm1, Lyar, Adamts4, Rbm7,
Zfp277, Rfc3, Ralb, Orm1, Omd, Igf2bp1, Sord, Xdh, Midn, Brwd3, Ankrd49, Trappc9, Surf6, Plk2, Ccrl2, Afg3l1, Patj, Slc46a1, Sugct, Glipr1, Zmym2, Fkbp1a, Dapk2, Dstl1, Rgs10, Eppk1, Insl6,
Glcci1, Tifa, PRSS43, Atp6v0d1, Eri2, Plekhm3, Ufl1, Ddx18, Qdpr, Gucd1, Uck1, Cyp3a2, Gpcpd1, PGAME1, Rrp1b, Gucy1b2, Cbfa2t2, Pinlyp, Cyp2e1, Wfdc21, Trrap, Pogk, Impdh2, Zfp518a, Mims2,
Timm10, Pced1b, Hcst, Czib, Mmp2, Pheta1, Heatr5a, Sclt1, Fmc1, Rtel1, Wipi1, Ralgapa1, Mtmr7, Cst3, Rwdd2a, Slc2a9, Gngt2, LOC102555451, Dhx30, Plxna4, Cyp2t1, Flywch2, Gpc4, Igsf11, Xxylt1,
Ddx28, Bclaf3, Prmt2ip, Isca1, Trhde, Cyba, Bpnt1, Ipo11, Tprn, Lzic, Slc25a48, Sh3rf1, Gnptg, Slc25a28, Dnajb4, Rnaseh1, Ifi44, Cog7, Sbds, Lysmd2, Slc33a1, Rabggta, Klhl2, Ppp1r2, AKR7A5,
Lclat1, Cpne2, Arid1b, Slco1a4, Mbd1, Fem1b, Clip2, Adra1b, Pola1, Dcaf5, Birc5, Gjd3, TMEM181A, Cmip, Dctpp1, Mesd, Acss3, Ypel3, Slc25a13, Stard10, Exosc1, Cyp2d4, Pcdh20, Dph7, Fancd2,
Smagp, Siah1, Cxcl12, Herc4, Hgs, Hsd17b10, Drosha, Nmb, Cdkal1, Washc5, Ptbp1, Inmt, Myl9, Fbxo46, Eif2s1, Zfp385b, Nprl2, Phc2, Rgs5, Ftcd, Nptxr, Pf4, Dhx35, Taf3, Pts,
Eif2b3, Timcc, Scaf1, Wipi2, Nup85, RGD1308143, Uso1, LOC102551251, Pes1, Gckr, Acad8, Krtcap3, Bcas3, Coro1c, Snapc1, Rabgap1l, Maff, Zbtb5, Ttpa, Golim4, F9, Rbm4b, Mad2l2, Tmed9, Cltc,
Phlda3, Eva1a, Prpf4b, Eif2ak2, Nfib, Stoml1, Zc3h10, Trit1, Pus7l, Ajuba, Mtf1, Wdr81, Ist1, Atf2, Pter, Galnt1, Lsp1, Eif4b, Lmcd1, Dpp8, LOC102550246, Polr1e, Anp32a, Wdr5b, Vps4a,
Cyp7a1, Aida, Plaur, Prickle1, Slc38a2, Bfar, Ppia, Dnajc12, Spop, Mcub, Pde8a, TPRGL, Spc24, Tnfrsf1a, Sowahc, Tslp, Rnf31, Setd5, Trim36, Cabp1, Snap23, Shpk, Chmp5, Eif6, Utp18,
Vac14, Cnrip1, Nfe2l1, Esr1, Noa1, Tax1bp3, Ccn1, Atpaf1, E2f5, Ptms, Rgp1, Fryl, Acad10, Gja5, Rassf1, Bod1, Zfand6, Adgrl1, Plpp6, GM28035, Ccl26, Lims1, Smpd2, Adh4, Eif1b,
Zmym1, Stk24, Srebf2, Cpn1, Dyrk2, Atmin, Stx3, Adpgk, Snrpa, Pigx, Fchsd2, Pygo2, Alad, Pecr, Numb, Iqgap2, Scfd2, Tmem134, A3galt2, Meox2, Cyp8b1, Akr1c19, Snrpd3, Tmem128, Cul4b,
Atp8b1, Mafk, Trip12, Slc5a3, Ttll10, Taf1c, Ncaph2, Tgfa, Siral2, Eif3a, Dpy19l4, Foxp1, Topors, Rhog, Fam216a, Pspc1, Esco2, Rhbdf1, Fgd4, Thoc2, Pla2g2a, C12h12orf76, Prex1, Akap13, Cyp51,
Sc5d, Pcgf3, Atf4, Aurkaip1, Ptpn4, Alkbh1, Nol12, Cenpf, Wdcp, Tnfaip3, Cbr3, Atp2b1, Csf1, Arl10, Kdsr, Kcnj15, Rad1, Snx18, Taf10, Ciao1, Aldh7a1, LOC102554398, Ric8a, Phf13, Tmem141,
Pdp1, Rfc2, Gmfg, Tpcn1, Tmbim6, Mark2, Cog5, Hars1, Ccdc86, Azin2, Piezo1, Irf2, Atp6v1f, Cenpw, Tbc1d2, Ccdc51, Hdhd3, Islr, Enox2, LOC102548199, Fbxl4, Samd4b, Uroc1, Ednrb, Smad1,
Mmp24, Prnp, Phlda1, Senp2, Abcb10, Lrp3, Slx4, Cyp1a2, Zfp668, Rplp2, Rnf138, St6gal1, Tomm70, Mybl2, Elf3, Arl4d, Arfgef1, Rassf8, Steep1, MEMO1P1, Cgnl1, Ppa2, Jam2, Acox3, Slc66a3,
Tcf12, Galm, Stag2, Arl4a, Pqbp1, Pccb, Zbtb38, Commd3, Slc31a1, Gpr68, Itgb3bp, LOC102555928, Rbm15b, Ankrd11, LOC100361067, C9orf72, Ncapd2, Adora2a, Spata33, Ppp1r15a, AI837181, Hectd1, Cyb5r4, GM6851, Uba5,
Wwc2, Bola3, Plcb1, Smlr1, Mmachc, Afp, Ifitm1, Pithd1, Relb, Ube4a, Timm17a, Wfikkn1, Dennd1b, Kars1, Tmem38a, Rcbtb1, Dmac2l, Gemin8, Ccl4, Rbp7, Vamp2, Eed, Vav3, Plxnc1, Akr1e2,
Luc7l1, Pnkp, Sdf2, Nop2, Haus8, Srf, Thop1, Inpp5e, 4930503L19RIK, Cnpy4, Thumpd2, Adgre5, Abt1, Usp6nl, Smad3, Ctu2, Kansl2, Mllt1, Pbdc1, Fdxr, Col4a3, Ubac1, LOC102547700, Rnd1, Il1r2,
Dock9, Zfr, C2cd5, Nolc1, Man2a1, Ash1l, Mtss1, Top2a, Usp24, Zbtb39, Mindy2, Zfhx3, Arl5c, Hdlbp, Ethe1, Shisa3, Zbtb6, Tlcd4, Lcmt2, Spats2l, Arf3, Ascc1, Spryd4, Wrap53, Tspyl4,
Dxo, Traf4, Ghitm, Id4, Rab21, Dnase2, Prdm2, BCL2A1A, Eif2b4, H2ax, Ube4b, Dock8, Ccnt2, Acss2, Polg2, Siral1, Rnf144a, Rce1, Gnat1, Prkag1, Fmnl1, Smim15, Cd63, Arf4, Sub1,
Gpn2, Scnm1, Eid2, Fat4, Klhl21, Znhit6, Lrrfip2, Tmem179b, Gsn, Cav2, Mettl15, Kat2b, Kdm6a, Fcer1g, Iftap, Gtf2h5, Eps15, Specc1l, Rfc1, Ldhb, Rnf141, Blm, Tm9sf3, Hibadh, Zftraf1,
Rrs1-ps9, Slc6a6, Phf21a, Atr, Mrm3, Mrto4, Nrp1, Srsf2, Lrtm2, Npc2, Nap1l1, Mbd6, Odc1, Slco2b1, Pa2g4, Cpne8, Mospd2, Pycard, Rasgef1b, Ca5a, Smarcc1, Gtpbp4, Ncald, Stac3, Cxcl1,
Cars2, Gys2, Btd, Arhgap35, C15h14orf119, Echdc2, Rpap2, Depdc5, Ackr4, Msi2, Lemd3, Tmem230, Tmpo, Pigr, Ccdc117, Slmap, Riok1, Ube2z, Thoc3, Pank3, Hbs1l, Dimt1, Inpp5f, Slc22a17, Dpy19l3,
Csad, Sash1, Frzb, Slc2a5, Erln, Zfand2a, Fam149a, Rnf187, Arhgap27, Tdp1, Serpina3m, Aprt, Ctsc, Nr2f2, Hao2, Rbis, Rras2, Rbm14, Urb1, Ptpn21, Bckdha, Tmem107, Cisd2, S100a4, Fam220a,
Fkbp5, LOC100912031, Pex11g, Twnk, Spg21, Pgap1, CD244A, Zfp513, Prkx, Ppp3ca, Relch, Cttnbp2nl, Utrn, Glyctk, Tnfaip8l2, Arpc3, Cul3, B3gat3, Gdf11, Pgcka1, Ano9, R3hdm1, Anpep, Slc20a2, Alkbh4,
Ddi2, Fnta, Ppil1, Csgalnact1, Kti12, Shroom2, Cers5, Emcn, Nop53, Lrrfip1, Dync2h1, Ssbp3, Zfp639, Maoa, Ttc17, Entpd5, Spcs1, RT1-Ba, Itsn1, Irf7, Ipo9, Clcn6, Fundc2, Diaph1, Lto1,
Ppp1r36, Klf12, Mrpl24, Mtmr4, Arpc5l, Timeless, Rabgap1, Tesk1, Rnf216, Abca1, Mtmr11, Nfyb, Mest, Zmynd11, Fto, Ecscr, Mms22l, Zmym4, B2m, Eif1ad, Rrs1, Nr4a2, C5l1, Abhd6, Wdfy3,
Tspan33, Veph1, Kyat1, Kiaa0040, Slc37a4, Crppa, Gpam, Fam89b, Rad51b, Pinx1, Slc22a8, Emc4, Ppp1r3b, Apbb2, C1S1, Sestd1, Aqp7, Ak6, Ndufaf1, Fkbp8, Zfp870, Sox6, Elovl5, Tesk2, Cystm1,
Akr1c14, Leng8, Hsph1, Rab40c, Trak2, Hook3, Palmd, Arhgap12, Serpine1, Magt1, Tspan18, Mark3, Zc3h6, Mab21l2, Orc6, Snx25, Polr3e, Gpsm2, Ptpn7, GM44505, Lcmt1, Ly96, Pdk4, Gnl3, Gpr146,
Nr5a2, LOC102546784, Pds5b, Sorbs1, Irf2bp2, Bhmt2, Nfkbid, Josd1, Scamp1, Agk, Mkks, Vxn, Rbm48, Coq8a, Cd53, Vcan, Hsf1, Golga4, Gtf3c3, Ppp1r18, Dyrk3, Jkamp, Inpp5a, Spring1, Kbtbd4
